# CPC004 VCAP 6H-fulvestrant-10.0

Organism: Homo sapiens
Source: Enrichr library LINCS L1000 Chem Pert
Set type: genes differentially expressed after treatment with a drug or compound
Resource: https://clue.io/

Up-regulated or higher (25):
AKR1C1, ALG8, AP3S2, BATF, BDH2, BTBD7, CAPN10, CCDC144A, CDC14A, CEP72, CLEC16A, DNAJC6, DSG2, GATA3, GGCX, GRM4, ITIH4, LAMP2, MBNL1, NAXD, P2RY2, PLS1, PTPRB, TAX1BP1, ZNF407

Down-regulated or lower (22):
- EIF3M (eukaryotic translation initiation factor 3 subunit M)
- APBA1 (amyloid beta precursor protein binding family A member 1)
- ADRA1A (adrenoceptor alpha 1A)
- BECN1 (beclin 1)
- CD320 (CD320 molecule)
- AGPAT1 (1-acylglycerol-3-phosphate O-acyltransferase 1)
- COL8A1 (collagen type VIII alpha 1 chain)
- ZSCAN2 (zinc finger and SCAN domain containing 2)
- CPNE3 (copine 3)
- HGF (hepatocyte growth factor)
- CMPK1 (cytidine/uridine monophosphate kinase 1)
- DRD3 (dopamine receptor D3)
- COMMD8 (COMM domain containing 8)
- CALY (calcyon neuron specific vesicular protein)
- ANO10 (anoctamin 10)
- BEX4 (brain expressed X-linked 4)
- DPYD (dihydropyrimidine dehydrogenase)
- OR10J1 (olfactory receptor family 10 subfamily J member 1)
- TMEM97 (transmembrane protein 97)
- MLEC (malectin)
- EIF4A1 (eukaryotic translation initiation factor 4A1)
- B4GALT1 (beta-1,4-galactosyltransferase 1)
